# CPC020 MCF7 24H-cladribine-10.0

Organism: Homo sapiens
Source: Enrichr library LINCS L1000 Chem Pert
Set type: genes differentially expressed after treatment with a drug or compound
Resource: https://clue.io/

Up-regulated or higher (83):
HSPA13, FAM163A, FUBP1, ARSD, GMPPA, HUS1, CA3, OLFML2B, CACNA1D, DUSP22, TRIM13, ELAVL2, DGCR6L, TLE6, FOXL1, TMEM230, TDRD3, CYP2A7P1, DRD1, UBQLN2, ACSBG1, CGA, ADH5, KCNK7, APOE,
CEP83, HUNK, GYS1, HLA-DRA, APMAP, ELP4, CRY2, ELOVL6, ELK1, PSMB10, PRDM2, FRS2, BNC2, DDB2, ITGAE, GNL3L, TP53, KAZN, ARL4A, NUP133, ITGA4, CARTPT, PLXNB2, LIG3, JPT2,
FAS, DR1, DDIT4, AKR1B1, CAPN10, CFLAR, ATP6V0A2, APPBP2, ITGA8, DBP, EDEM3, UGDH, HEBP1, CNOT4, CLASP2, NOSIP, NALF2, ALDH3A1, CCDC177, NR1H2, ALMS1, ATP2B1, WSB1, CLN8, EIF4B,
ABHD6, MBNL2, STXBP1, SH3BP5, GABRB3, FBLN1, CRYZ, CAV2

Down-regulated or lower (29):
- ARL6IP4 (ARF like GTPase 6 interacting protein 4)
- CHRNA5 (cholinergic receptor nicotinic alpha 5 subunit)
- CIB2 (calcium and integrin binding family member 2)
- CNIH1 (cornichon family member 1)
- DEFB1 (defensin beta 1)
- DEGS1 (delta 4-desaturase, sphingolipid 1)
- EXOSC2 (exosome component 2)
- GFI1B (growth factor independent 1B transcriptional repressor)
- GNG11 (G protein subunit gamma 11)
- GPATCH3 (G-patch domain containing 3)
- HROB (homologous recombination factor with OB-fold)
- IQCH (IQ motif containing H)
- LPGAT1 (lysophosphatidylglycerol acyltransferase 1)
- NUSAP1 (nucleolar and spindle associated protein 1)
- OXCT1 (3-oxoacid CoA-transferase 1)
- PPIB (peptidylprolyl isomerase B)
- PPIC (peptidylprolyl isomerase C)
- PPID (peptidylprolyl isomerase D)
- PTPN13 (protein tyrosine phosphatase non-receptor type 13)
- RAI14 (retinoic acid induced 14)
- STAT5B (signal transducer and activator of transcription 5B)
- STMN1 (stathmin 1)
- TFDP1 (transcription factor Dp-1)
- ZNF783 (zinc finger protein 783)
- ZNF787 (zinc finger protein 787)
- ZNF79 (zinc finger protein 79)
- ZNHIT2 (zinc finger HIT-type containing 2)
- ZNHIT3 (zinc finger HIT-type containing 3)
- ZNHIT6 (zinc finger HIT-type containing 6)
